# CPC006 HT29 24H-BRD-K49371609-0.09

Organism: Homo sapiens
Source: Enrichr library LINCS L1000 Chem Pert
Set type: genes differentially expressed after treatment with a drug or compound
Resource: https://clue.io/

Up-regulated or higher (56):
EHD1, CWC25, INKA2, NPAS2, SYK, PCLAF, HIGD1B, H2BC4, DCTD, ADCK2, CASP1, PLEKHH3, TNPO2, CALM1, EI24, KIF18B, DDX28, HIGD2A, CCDC30, FAM234B, SZRD1, ADRA2A, RHOV, MELK, C6orf120,
CTRL, FBXO11, NPPB, KIF25, DICER1, TCTA, NPR1, ZNF821, ZYX, DUSP6, ART3, CIB2, DLEC1, P4HA2, DPM3, CCND2, RAC2, HR, A4GALT, KLF3-AS1, KCNC3, ATP5F1D, C1orf116, PPIC, MTHFD2,
G6PC2, NHLRC2, TRIB1, IGFBP6, BCL7C, ODR4

Down-regulated or lower (81):
BECN1 ELK4 CCDC144A CLEC1B EXOSC4 MAPK9 PLEKHJ1 OPLAH TRAPPC6A NT5DC2 APOOL NOS3 OXCT1 CEP97 FBXL18 ICAM3 LRRC15 CACNB2 CROCCP3 CEP350 CD7 CCL8 H2BC8 ABHD5 CHD7
AMZ2 BLZF1 CGA FGF2 SPDL1 GMNN KIFBP CAPRIN1 NPRL3 FOXO4 C1orf159 CD4 ALDOA C22orf31 BEND5 CASP10 CUL4A PPP1R14B ACOX1 B9D1 NUP133 PLS1 YJU2 ESRRA DYNC1LI2
DSP CDC25A ASMT GPR161 SUGCT TEX41 CEP170 TUBB6 DPF2 ATXN2L FBXL2 CARMIL1 CR2 PYGL DUSP4 CDIP1 CTNND2 MTF2 GTPBP4 FXR2 ENPP1 CDK1 NOTCH1 IFI44L CAPNS1
CFLAR DTL ASGR1 PIN1 ARMH3 CDC14B
